# Leucodin

Organism: Homo sapiens
Source: Enrichr library LINCS L1000 Chem Pert Consensus Sigs
Set type: genes differentially expressed after treatment with a drug or compound
Resource: https://maayanlab.cloud/sigcom-lincs/#/Download

Up-regulated or higher (245):
ABCG2 ACTG2 ACTR2 ADGRA3 ADGRG6 AMIGO2 ARHGEF3 ASF1A ASPH ATF5 ATP5ME ATP8B1 AURKAIP1 AZU1 BCHE BCL11A BICD1 BIRC5 BMP4 C2CD2 C2CD5 C7 CA12 CAMK2N1 CANT1
CAPN2 CCL5 CCL8 CCNA1 CCNB2 CCNE2 CCR2 CCR5 CD200 CDC42EP3 CDC7 CDCA4 CDHR1 CEACAM1 CLIP3 CNN1 COG7 COL9A3 CORO1A CORO1C CSRP1 CTSG CXCL11 DAAM1 DACH1
DCUN1D4 DDX42 DEGS1 DENND1B DIPK1A DNAJB14 DNASE1L3 DUSP5 DZANK1 DZIP1 EFNB3 EIF1AY ELANE ENO2 EPHX2 ESR1 EYA1 F12 FAM13A FAM149A FANCL FRZB FSD1 FXYD6 GEM
GINS2 GNA14 GNAL GRAMD4 GREM2 GRWD1 GTF2H5 GTPBP8 GUCY1A1 GYPC HDAC9 HERC5 HERC6 HGD HJURP HNRNPD HOXB2 HS2ST1 ID4 IFIH1 IFIT1 IFT81 IKBKE IL6R INA
INPP5F INTS8 ISG15 ITGA4 JAG1 KANK1 KCNMB1 KCTD12 KDM5D KIAA0753 KIF20A KMO KPNA2 KRAS LAP3 LPAR6 LRRC40 LTBP1 LY75 MEIS1 MEIS2 MINPP1 MMP12 MPPED2 MRPS31
MSANTD2 MX1 MYB MYCN NAAA NANOG NBEA NCAM1 NCAPG NETO2 NHLH1 NNAT NOL11 NPTX1 NR2F1 NRIP3 NRP1 NSL1 NUP54 OAT OSBPL10 PAK1IP1 PAQR3 PBX3 PCP4
PDGFC PER3 PERP PFDN4 PGAM1 PIMREG PLAC8 PLCB1 PLEK PLEKHF2 PLN PLOD2 POU5F1B PPP2R3A PPP2R5E PRKAR2B PRKCB PROM1 PRPF4 PRTN3 PTBP2 PXMP2 PYCARD PYGB RABIF
RAD51C RDH14 REEP1 RESF1 RFX5 RIPK4 RMND1 RNASE3 RNASET2 RNF43 RPS4Y1 RRM2 RRS1 SAMSN1 SCAF8 SCG5 SEC23A SFRP1 SH3BGRL SHB SINHCAF SLC25A14 SLC26A2 SLC30A1 SLC5A6
SORBS1 SORBS2 SPAG5 SPART SPIN1 SPOP SQOR SRGN SRSF1 ST6GAL1 STEAP3 SUCO SVIL SYNGR3 TAGLN3 TBC1D8 TDRD12 TEX2 TFPI2 TGFBR2 THBS1 THSD7A TMEM131 TMEM158 TMEM35A
TOB1 TOR1AIP1 TOX3 TRA2B TRAPPC3 TUBGCP3 TXNDC9 U2AF1 UBE3B UGT2B15 VEZF1 WASHC4 ZBED8 ZBTB1 ZBTB20 ZNF239 ZNF544 ZNF586 ZNF84 ZNF91

Down-regulated or lower (247):
ABCA8, ABCC4, ABHD4, ABLIM1, ACKR3, ACTA1, ACTA2, ADAMTS5, ADIRF, ADO, AKR1B1, AKR1B10, AKR1C3, ANOS1, ANPEP, ANXA3, APOLD1, AQP4, ARHGAP29, ASNS, ASPN, ATP2A1, ATP6V1D, BACE2, BTG2,
C3, CA2, CADPS2, CAPN3, CASP7, CASQ1, CCDC92, CCN2, CD55, CD81, CD99, CDC20, CDK2, CDKN1C, CFH, CKM, CLEC3B, CLIC3, CLIC5, CLNS1A, CLTB, COL11A1, COL5A1, COL5A2, COMP,
COX7A1, CR2, CRCT1, CRISPLD2, CRK, CRYAB, CSRP3, CST1, CST3, CXCL5, CXCL8, CYP26B1, CYP4B1, DAZAP2, DDIT4, DHCR7, DIO2, DOCK9, DSC2, DSC3, DSG3, DUOX2, ECM2, EEF1A2, EGFL6,
EIF2S3, ELOVL5, EPB41L3, EPHA4, F3, FABP5, FADS1, FIS1, FKBP11, FMO1, FMOD, FOXN3, FOXO1, FSTL1, GAB2, GABRE, GADD45B, GATA3, GMDS, GNB2, GPRC5A, HACD1, HEATR1, HERPUD1, HMOX1,
HNRNPA1, HOPX, HSPB8, HTATIP2, IDI1, IFITM3, IFRD2, IGFBP6, IGLL1, IL32, IL6, IMPDH2, IRS2, ISLR, ITM2A, ITPKB, KCNJ15, KCNJ16, KIFAP3, KLF4, KLHL41, KLK10, KLK11, KLK5, KLK6,
KLK7, KRT14, KRT17, KRT19, KRT6A, KRT6B, KRT7, KRT8, LAMB2, LGR5, LIMCH1, LMCD1, LTBP2, LTF, LY6D, LYPD3, MACF1, MAF, MAFB, MAGEA3, MAP7, MAP7D1, MAPKAPK2, MB, MFAP5,
MGP, MICAL2, MMP10, MMP11, MSRB2, MT1X, MTUS1, MYBPC1, MYBPC2, MYH2, MYL1, MYL2, MYO1D, MYOM2, MYOT, MYOZ2, NCOA4, NEBL, NNMT, NPC2, NTRK2, NUP85, PAK1, PDE4DIP, PDK4,
PEA15, PI3, PLAU, POPDC3, PPFIA1, PPIF, PRSS3, RAB38, RAI14, RELB, RGCC, RHCG, RNF187, RORA, S100A12, S100A14, S100A2, S100P, SCGB1A1, SDC4, SEMA5A, SERPINA1, SERPINA3, SERPINA5, SERPINB3,
SERPINB4, SERPINB5, SFTPD, SGK1, SLC3A2, SLC48A1, SLN, SMCO4, SMPX, SORD, SPARCL1, SPINK1, SPRR1A, SPRR2B, SPRR3, STC2, STK24, TACSTD2, TAGLN, TBX3, TCEAL9, TCIM, TFF1, TGFBI, THBS2,
TMEM176A, TMEM176B, TMEM204, TMT1A, TNFAIP6, TNNC1, TNNC2, TNNI1, TNNT1, TPM3, TRIP6, TSPAN8, TTN, UPP1, VCAN, VWF, WASF2, WDR45, ZBTB16, ZBTB18, ZDHHC6, ZNF185
